# GBR-13069

Organism: Homo sapiens
Source: Enrichr library LINCS L1000 Chem Pert Consensus Sigs
Set type: genes differentially expressed after treatment with a drug or compound
Resource: https://maayanlab.cloud/sigcom-lincs/#/Download

Up-regulated or higher (246):
HMGA1, GPRC5B, FOLR1, B4GALT5, CLDN10, ITGB5, PTX3, FTH1, IFIT2, CLGN, FADS1, TGIF1, HK2, NNMT, TMX4, PCNA, DPYSL2, CLDN3, AHSG, MAGED1, AOC1, SLC7A1, INSIG1, SERPINE2, SQSTM1,
GMPR, DYNLRB1, CFB, LRP8, MAP4K4, C3, MEIS1, KIT, TIMM9, MAGEA6, PLAAT3, LRRC17, AGT, CDH6, GTF2IRD1, HOXB2, SNX11, SPRY1, ASNS, APOA1, TRIB2, GDF15, FASN, SIDT2, RFNG,
PYCR1, OLFML3, RABGAP1L, MUC5B, PCYT2, CEMIP, COL11A1, COL16A1, PLEKHB1, CKB, AKR1C2, MSLN, DOK5, TMT1A, SPRED2, RRBP1, TRIM38, SLC39A14, ID4, AMDHD2, GMDS, STC2, FPGS, FDPS, GOLPH3L,
RAB17, CLU, SPRY2, LCN2, GLDC, LRIG1, DLK1, ASCL1, NMI, EPS8, KAZN, LOX, HOXB7, IL7R, CST1, MAGEA3, PDZK1IP1, FUT8, CEACAM6, APOA2, DKK1, IFIT1, CRISPLD2, NSDHL, TSC22D1,
GGT1, FXYD2, SCGB1D2, CDC25B, PLK2, CLIC3, TNFSF10, GNG11, HMGCR, ASL, MLPH, RBP4, DDIT4, BNIP3L, VEGFA, ASRGL1, LAPTM4B, HSD17B7, SLC39A4, HERPUD1, ADAMTS1, SCD5, IDH1, MUC4, PENK,
ENO2, KLF2, HBB, SLC11A2, SCD, CX3CR1, PDZRN3, CBLB, TFF3, CDR2L, E2F2, KLK11, PRKD1, HSPA6, CEACAM5, PLCB1, MT1X, PHGDH, IKZF1, SCGB2A2, SEC14L1, STC1, MAST4, MT1F, PDZK1,
COL6A3, GCH1, KRT19, AZGP1, GNAS, LDLR, CST4, MUC16, TMEM97, MAMLD1, LRP10, DHCR24, TFPI, DOCK9, VCAN, DEFB1, RHOBTB3, QPRT, EIF4EBP1, ARHGEF2, HMGCS1, TBL1X, DNAJA3, DUS1L, LGALS3BP,
FADS2, EMX2, CST3, EPCAM, CHAC1, TNFAIP6, SCNN1A, CRYAB, RNF187, ITPR3, WFDC2, NEU1, ST6GALNAC2, SNX5, SLC30A1, SQLE, JUND, COMP, TNFSF4, ATP9A, EPHX1, GALNT3, UCHL1, HOXB6, VLDLR,
IFIT3, SCGB2A1, LSS, IER5, CETN2, PNMA2, DHCR7, LYPD1, RBCK1, AKR1C1, LIF, DDIT3, SLC7A11, HMOX1, IL6, SMOX, PRUNE2, POSTN, ERBB4, FDFT1, S100P, EPHB2, SPON1, AUTS2, IDI1,
MSMO1, ZFP36L1, TBC1D16, CCN6, KDELR3, MARCKSL1, KRT23, TJP2, ADAM10, FGFR1, BCL2L1, LY6E, SERPINA1, KCNJ16, OPHN1, CBS, TNFRSF10B, CFI, PTGIS, MT1M, C2CD5

Down-regulated or lower (241):
CLCA4 MAOA SLC26A2 MRPS16 IL18 ACTB VASH2 TPD52 CCL2 ERG BASP1 LTB ARHGDIB PTBP2 RB1CC1 GPNMB CIAO3 CAV1 FHL1 OLFM1 LIMA1 PLA2G2A PDLIM3 HSD17B6 PBX3
CXCL5 NRCAM DENND1B PLA2G7 INTS8 HLA-DPA1 AZIN1 COL4A6 PRTN3 AKR1B10 CRABP1 FPGT NR3C2 NDUFA5 CCN2 A2M ASPN YBX3 BNIP2 IRAK3 HPGD RNF167 JUNB CALD1 CSF2RB
RPS4Y1 CRK MRPL35 MGP TOPORS ZDHHC6 TMSB15A DLST CYFIP1 ADK RARRES1 CSRP2 GLTP CDO1 ZNF586 HTATIP2 TCIM TEK CLDN8 RAB14 TXN PTP4A1 HLA-DQA1 IGFBP5 AOPEP
TRAPPC2 NEDD4L ROBO1 DMXL2 ZNF426 ZNF706 PLA2G4C LAMB3 CCL13 ZNF331 PLEK2 CTSC FERMT1 PTGER4 SIK1 IRF6 BLNK CXADR KLF10 AP1S1 TAF9B INSM1 PIAS1 RIOK3 WDR7
CWH43 CYB5R4 CCN1 MMP12 GAL CD52 MRPS28 YIPF5 BTG3 ATP10D SLC6A15 SERPINA3 GPATCH8 TRIM36 NDUFA7 VDAC1 ATP11B PID1 GNAI1 CLNS1A CYP4B1 PSMD3 HACD2 UQCRB OXA1L
SLC31A2 P2RY14 ADAMDEC1 POLR2J2 PTPRN2 PLEKHF2 XPO7 ACTG2 ADGRF5 CHD9 GSDMB CYP1A1 RTN1 SPRR1B TGFB2 SDC2 NDN NDUFS3 IL27RA PRMT1 GBP1 MRPL15 PKP1 RAB5C CPM
ACTA1 ADH1C F12 THAP12 TMED9 CLTB PAK1 KLF6 SHROOM2 NFATC3 DNAJC7 MTERF3 PKIA IARS2 MCOLN1 CRYBG1 FABP5 ZNF432 KRT5 NPTX2 DLD S100A8 PDE4B DNASE1L3 SPINK1
AURKA MAPKAP1 ZNF589 MCTP1 KRT13 TSPAN7 FABP4 WDR47 KRT6B SH3GL3 POLR2L MCL1 SERPINB5 NUSAP1 IFT74 ANXA3 MMP9 BZW2 WWTR1 ID3 TRPS1 PLPP1 IDH3A THBD DPYD
CD34 LMO4 STOM CCP110 PLS3 GUCY1A1 ITGA8 PRKCB ABCG1 MED1 PLCB3 SPTSSA GDE1 EOGT SRSF1 PLAU ACTN1 TP53I3 ST3GAL5 TUBB2A CLEC2B KRT14 HLA-DRB1 TBX3 HSPA4L
NFIB RAD23B MDFIC TAGLN2 IFT57 NCAM1 CRYBG3 PALLD TUBB6 CA4 SLC25A6 ARPP19 CCR2 PDE2A TSPAN6 CAV2
